# radicicol

Organism: Homo sapiens
Source: Harmonizome dataset LINCS L1000 CMAP Chemical Perturbation Consensus Signatures
Set type: small molecule perturbation
Association: gene-small molecule associations by differential expression of gene following small molecule perturbation
Measurement: gene expression by L1000 assay

An antifungal macrolactone antibiotic, obtained from Diheterospora chlamydosporia and Chaetomium chiversii that inhibits protein tyrosine kinase and heat shock protein 90 (Hsp90). (Chemical Entities of Biological Interest Ontology, CHEBI_556075)

Increased expression (1):
- HSPA1A (heat shock protein family A (Hsp70) member 1A)
